Palbociclib
Homo sapiens, Harmonizome dataset DeepCoverMOA Drug Mechanisms of Action

Link: https://pubchem.ncbi.nlm.nih.gov/compound/5330286
Set type: drug perturbation
Association: gene-small molecule associations by differential expression of gene following small molecule perturbation
Measurement: protein expression by mass spectrometry

High expression (99):
- TNFRSF6B (TNF receptor superfamily member 6b)
- IGFN1 (immunoglobulin like and fibronectin type III domain containing 1)
- CCDC158 (coiled-coil domain containing 158)
- CLK1 (CDC like kinase 1)
- RBL2 (RB transcriptional corepressor like 2)
- SYNPO (synaptopodin)
- ALDH3B1 (aldehyde dehydrogenase 3 family member B1)
- CPA4 (carboxypeptidase A4)
- IGFBP6 (insulin like growth factor binding protein 6)
- TFDP2 (transcription factor Dp-2)
- MYO7B (myosin VIIB)
- LTBP3 (latent transforming growth factor beta binding protein 3)
- FSTL3 (follistatin like 3)
- CCND1 (cyclin D1)
- SEMA3B (semaphorin 3B)
- L1CAM (L1 cell adhesion molecule)
- CEMIP (cell migration inducing hyaluronidase 1)
- ASIC1 (acid sensing ion channel subunit 1)
- TRNP1 (TMF1 regulated nuclear protein 1)
- NOTCH3 (notch receptor 3)
- ITGB8 (integrin subunit beta 8)
- EVPL (envoplakin)
- ABTB1 (ankyrin repeat and BTB domain containing 1)
- HSPG2 (heparan sulfate proteoglycan 2)
- LARGE2 (LARGE xylosyl- and glucuronyltransferase 2)
- PCDH1 (protocadherin 1)
- CDK6 (cyclin dependent kinase 6)
- ADGRE2 (adhesion G protein-coupled receptor E2)
- PPL (periplakin)
- S100A5 (S100 calcium binding protein A5)
- TRIM2 (tripartite motif containing 2)
- PDCD4 (programmed cell death 4)
- ALS2CL (ALS2 C-terminal like)
- TNS4 (tensin 4)
- LAMB2 (laminin subunit beta 2)
- SLFN5 (schlafen family member 5)
- SYTL1 (synaptotagmin like 1)
- OPTN (optineurin)
- SEMA3A (semaphorin 3A)
- TACSTD2 (tumor associated calcium signal transducer 2)
- NRBP2 (nuclear receptor binding protein 2)
- AMDHD1 (amidohydrolase domain containing 1)
- PLCD1 (phospholipase C delta 1)
- TOM1L2 (target of myb1 like 2 membrane trafficking protein)
- SPATA20 (spermatogenesis associated 20)
- TJP3 (tight junction protein 3)
- VMA22 (vacuolar ATPase assembly factor VMA22)
- SLC67A1 (solute carrier family 67 member 1)
- NAA80 (N-alpha-acetyltransferase 80, NatH catalytic subunit)
- THSD4 (thrombospondin type 1 domain containing 4)
- CDK18 (cyclin dependent kinase 18)
- HSH2D (hematopoietic SH2 domain containing)
- CLK4 (CDC like kinase 4)
- TMEM87B (transmembrane protein 87B)
- SPPL2B (signal peptide peptidase like 2B)
- ADAMTS7 (ADAM metallopeptidase with thrombospondin type 1 motif 7)
- MVP (major vault protein)
- SUSD2 (sushi domain containing 2)
- ELMO3 (engulfment and cell motility 3)
- SULT1A1 (sulfotransferase family 1A member 1)
- SARDH (sarcosine dehydrogenase)
- DHRS1 (dehydrogenase/reductase 1)
- CCNE1 (cyclin E1)
- CYP1A1 (cytochrome P450 family 1 subfamily A member 1)
- CDK4 (cyclin dependent kinase 4)
- PLSCR3 (phospholipid scramblase 3)
- H6PD (hexose-6-phosphate dehydrogenase/glucose 1-dehydrogenase)
- FBXL8 (F-box and leucine rich repeat protein 8)
- ITGB4 (integrin subunit beta 4)
- CYP24A1 (cytochrome P450 family 24 subfamily A member 1)
- SELENOW (selenoprotein W)
- YPEL5 (yippee like 5)
- KLK6 (kallikrein related peptidase 6)
- TEP1 (telomerase associated protein 1)
- TTC38 (tetratricopeptide repeat domain 38)
- NUDT18 (nudix hydrolase 18)
- PDE2A (phosphodiesterase 2A)
- CFAP58 (cilia and flagella associated protein 58)
- MEGF8 (multiple EGF like domains 8)
- LENG9 (leukocyte receptor cluster member 9)
- STX1A (syntaxin 1A)
- IFIH1 (interferon induced with helicase C domain 1)
- MSLN (mesothelin)
- FAM117B (family with sequence similarity 117 member B)
- SHFL (shiftless antiviral inhibitor of ribosomal frameshifting)
- ABLIM2 (actin binding LIM protein family member 2)
- ACY1 (aminoacylase 1)
- LYRM1 (LYR motif containing 1)
- CUL7 (cullin 7)
- ZCCHC24 (zinc finger CCHC-type containing 24)
- PLEKHB1 (pleckstrin homology domain containing B1)
- CERCAM (cerebral endothelial cell adhesion molecule)
- B4GALT7 (beta-1,4-galactosyltransferase 7)
- E2F3 (E2F transcription factor 3)
- GLRX (glutaredoxin)
- CCN3 (cellular communication network factor 3)
- TM7SF2 (transmembrane 7 superfamily member 2)
- EPHX2 (epoxide hydrolase 2)
- AGAP2 (ArfGAP with GTPase domain, ankyrin repeat and PH domain 2)

Low expression (100):
- PTTG1 (PTTG1 regulator of sister chromatid separation, securin)
- PCLAF (PCNA clamp associated factor)
- ITGB3BP (integrin subunit beta 3 binding protein)
- KIF20A (kinesin family member 20A)
- TOP2A (DNA topoisomerase II alpha)
- GPSM2 (G protein signaling modulator 2)
- CCNA1 (cyclin A1)
- WDR76 (WD repeat domain 76)
- FAM111B (FAM111 trypsin like peptidase B)
- NUF2 (NUF2 component of NDC80 kinetochore complex)
- C14orf93 (chromosome 14 open reading frame 93)
- AURKB (aurora kinase B)
- NUSAP1 (nucleolar and spindle associated protein 1)
- CCNB2 (cyclin B2)
- TYMS (thymidylate synthetase)
- H1-2 (H1.2 linker histone, cluster member)
- NDC80 (NDC80 kinetochore complex component)
- RACGAP1 (Rac GTPase activating protein 1)
- DDIT4 (DNA damage inducible transcript 4)
- PLK1 (polo like kinase 1)
- KIF11 (kinesin family member 11)
- KNL1 (kinetochore scaffold 1)
- UBE2S (ubiquitin conjugating enzyme E2 S)
- MKI67 (marker of proliferation Ki-67)
- PRR11 (proline rich 11)
- CCNA2 (cyclin A2)
- PBK (PDZ binding kinase)
- ATAD2 (ATPase family AAA domain containing 2)
- TK1 (thymidine kinase 1)
- RAD51AP1 (RAD51 associated protein 1)
- UHRF1 (ubiquitin like with PHD and ring finger domains 1)
- RRM2 (ribonucleotide reductase regulatory subunit M2)
- BIRC5 (baculoviral IAP repeat containing 5)
- SKA1 (spindle and kinetochore associated complex subunit 1)
- CDCA2 (cell division cycle associated 2)
- CDKN3 (cyclin dependent kinase inhibitor 3)
- KIF22 (kinesin family member 22)
- HJURP (Holliday junction recognition protein)
- DONSON (DNA replication fork stabilization factor DONSON)
- SUV39H1 (SUV39H1 histone lysine methyltransferase)
- PSRC1 (proline and serine rich coiled-coil 1)
- CENPF (centromere protein F)
- DLGAP5 (DLG associated protein 5)
- CCNB1 (cyclin B1)
- KIF2C (kinesin family member 2C)
- HMMR (hyaluronan mediated motility receptor)
- GAS2L3 (growth arrest specific 2 like 3)
- CDCA3 (cell division cycle associated 3)
- INCENP (inner centromere protein)
- CLSPN (claspin)
- CDCA8 (cell division cycle associated 8)
- PHF19 (PHD finger protein 19)
- H1-3 (H1.3 linker histone, cluster member)
- CCNE2 (cyclin E2)
- SHCBP1 (SHC binding and spindle associated 1)
- KIF23 (kinesin family member 23)
- SACK1D (scaffolding CK1 anchoring protein D)
- PRC1 (protein regulator of cytokinesis 1)
- MCM10 (minichromosome maintenance 10 replication initiation factor)
- ITFG2 (integrin alpha FG-GAP repeat containing 2)
- G2E3 (G2/M-phase specific E3 ubiquitin protein ligase)
- SKA2 (spindle and kinetochore associated complex subunit 2)
- FOXM1 (forkhead box M1)
- ASPM (assembly factor for spindle microtubules)
- CENPU (centromere protein U)
- KIFC1 (kinesin family member C1)
- TEN1 (TEN1 subunit of CST complex)
- CKAP2L (cytoskeleton associated protein 2L)
- HELLS (helicase, lymphoid specific)
- SKA3 (spindle and kinetochore associated complex subunit 3)
- KNSTRN (kinetochore localized astrin (SPAG5) binding protein)
- ANLN (anillin, actin binding protein)
- TPX2 (TPX2 microtubule nucleation factor)
- MCM9 (minichromosome maintenance 9 homologous recombination repair factor)
- CDC20 (cell division cycle 20)
- SGO1 (shugoshin 1)
- E2F7 (E2F transcription factor 7)
- HOXA10 (homeobox A10)
- ESPL1 (extra spindle pole bodies like 1, separase)
- UBE2C (ubiquitin conjugating enzyme E2 C)
- RGS3 (regulator of G protein signaling 3)
- SPC25 (SPC25 component of NDC80 kinetochore complex)
- CCNF (cyclin F)
- CHEK1 (checkpoint kinase 1)
- DUOX1 (dual oxidase 1)
- GTSE1 (G2 and S-phase expressed 1)
- UBE2T (ubiquitin conjugating enzyme E2 T)
- CDCA5 (cell division cycle associated 5)
- NDFIP1 (Nedd4 family interacting protein 1)
- CDC25C (cell division cycle 25C)
- SPAG5 (sperm associated antigen 5)
- ZWINT (ZW10 interacting kinetochore protein)
- KIF20B (kinesin family member 20B)
- DHFR (dihydrofolate reductase)
- ARHGAP19 (Rho GTPase activating protein 19)
- CCDC170 (coiled-coil domain containing 170)
- PHF20 (PHD finger protein 20)
- CENPP (centromere protein P)
- PRDM16 (PR/SET domain 16)
- ARHGEF39 (Rho guanine nucleotide exchange factor 39)
